Silenced gene: NOC4L
Species: Homo sapiens
Database: CM4AI KOLF21J CRISPRi Gene Perturbation Atlas, Harmonizome

Up-regulated genes (351):
XKR7, PRSS36, TMEM39A, PPP1R3C, ZNF17, CLIC2, GEM, MBD3L3, LMO2, SLA, HCST, AZI2, IRAG1, IQSEC2, MUC6, UNC5CL, CPSF6, LAMP1, LDHD, FNDC5, ALDH1L1, TUBA8, LGR6, STRC, APBB1,
DYNC1I2, DRC12, BCL3, ZNF416, FEZF1, DLAT, IRX1, ZNF365, OPRK1, TNFAIP6, H3C1, SLC2A2, SH2D4B, DUSP15, OR52A5, CNR2, DGAT2, NSMAF, SOX6, NPM2, CFAP99, LRRC19, ETFBKMT, METTL24, KCNE3,
CAMK2A, ACSBG1, NFKBIZ, ANGPTL3, DCAF12L2, HSPA1L, HLA-DQB1, DGKA, REV1, CBX3, SPNS2, PANK4, C1orf146, CYCS, WBP2NL, IQSEC3, CFAP73, GPR183, PCDHB12, NRROS, HAPLN4, MPPED1, FRMD8, SYT15, NDRG1,
LENG1, ANKRD39, ITGB4, TRPV3, CNTN6, DUSP2, IL11, TFAP2E, PLA2G4A, PTP4A1, HTR1D, ZNF71, IFI27, STAT3, CHST13, IL18, ADPRHL1, PPP1R37, PCSK4, MIEF2, COL9A2, RXRB, TNC, AMOT, VSTM2L,
AKR1D1, ANO3, YPEL4, MT1M, ARHGAP27, BTBD17, TPPP, HNRNPAB, TIPARP, ZNG1A, B3GALT1, CLCN7, SMPD1, SDS, CIMIP5, ARHGAP29, SP140, SPAG16, TCP10L, DHRS2, TRPM6, DDC, NWD2, ZNF599, ZNG1B,
PIK3R4, DES, HSD17B1, CHP2, TMED10, SLCO1B1, LIN37, C9orf72, KLB, HSPA1B, CXCL14, TOR3A, NDNF, ZNF483, PIP4P2, SLC17A6, PLLP, NKX2-6, EXOC3L1, ZFP3, EFCAB12, LSS, GCC1, TNFRSF13C, FH,
CENPX, C1orf202, CSAG3, TLR7, ANGPTL2, CCDC92B, EFHD1, GRIP1, RPP14, RHOF, SIAH1, LRP12, AP5S1, NUFIP1, EVI2A, USP51, CPAP, EMC3, H2BW1, POLR1D, POU2AF3, JAG2, ZNF534, SYCP2, KDSR,
CACNG4, C1orf56, PADI4, MFN1, FXYD3, TREH, FAM53A, FMO3, PPP2R3A, PLXDC1, ZBTB22, HOOK2, CORO1A, SLC5A2, AADACL3, SAPCD1, STARD9, ATP2B3, PP2D1, ITGA11, HCRTR1, KIF3A, DIABLO, GABRR2, SPATS2,
PTPN20, ESS2, KIAA2012, PEX16, C11orf96, TRMT10B, ZNF74, STMN2, ZNF792, RABGAP1, CCDC22, FOSB, PRSS51, CP, TAFA1, SLC39A14, ECM1, CD37, MYB, PM20D1, VMAC, PRSS27, TSBP1, PPIE, CRHR1,
ZNF784, GIPR, CCDC152, OCA2, TMEM81, HIGD1C, MVK, AMOTL2, PPP2R2A, SAR1B, GOLGA6B, DENND2C, LRP11, PIGH, TRIL, ATP13A5, KCNS3, TBC1D9, POLR2G, PPP1R14B, NOS2, GMIP, RNF222, SYTL5, C6orf58,
CTSF, OLFML1, LNX2, H2BC17, MPZL3, CBX8, SMIM30, TMPRSS4, H2AC15, PODNL1, BTBD19, SGK2, POSTN, SOX7, TNNI1, SHD, THAP7, GP1BA, PPP1R3D, IFI6, CTSW, CNDP1, CREG2, ZFP69B, ALX4,
LCP2, WNT3, CPNE5, ZNF415, CACNB1, PTPRN, TBC1D2B, TLK2, MRI1, PARVG, PAH, TRIM66, ZFP92, TMEM200B, NAMPT, SVEP1, SPICE1, FAABTP, SAYSD1, TBC1D26, LOC124906010, ADCYAP1R1, DZIP3, TMC5, RBMS1,
PROB1, CYB561D2, TSPOAP1, NPFFR2, IDO2, H2BC7, B3GNT6, WDR89, ZSCAN5B, SLC5A11, ZNF334, PEAR1, RASSF5, TMEM258, NECTIN4, DAPK1, RNASEH2A, KCNAB3, CCL25, SCFD1, IFIT1B, OAF, GDF3, ZNF500, TNS2,
PRDM15, GFRA3, MYO7A, CDCP2, TEKTIP1, ITPKC, ZCCHC18, CHEK2, R3HDML, SPACA6, SNPH, CLPSL1, NIPSNAP3B, OTOGL, DENND2D, PIWIL2, HECW1, FCSK, TMEM176A, TDRD7, CNN2, SPHKAP, ZNF408, LRRC4, SPATA2L,
UTS2B
